Esrp2-as experiment 256
Mus musculus, LncRNA2Target, expression changes after lncRNA knockdown or overexpression

Genes that go up (4):
- A630023A22Rik (RIKEN cDNA A630023A22 gene)
- Lonp1 (lon peptidase 1, mitochondrial)
- mt-Tt (tRNA threonine, mitochondrial)
- Rpl21-ps1 (ribosomal protein 21, pseudogene 1)

Genes that go down (5):
- Cngb3 (cyclic nucleotide gated channel beta 3)
- Enpep (glutamyl aminopeptidase)
- Fam89a (family with sequence similarity 89, member A)
- Gm13791 (predicted gene 13791)
- Svop (SV2 related protein)
